Bithionol-59 mg/kg in Corn Oil-Rat-Kidney-3d
Rattus norvegicus, Enrichr library DrugMatrix

Set type: genes differentially expressed in rat or human cells and tissues after a compound
Resource: https://ntp.niehs.nih.gov/drugmatrix/

Up-regulated or higher (302):
Aadat, Abca2, Abhd17c, Abt1, Acta2, Akr1b1, Akr7a3, Aldh6a1, Alpk3, Amfr, Anapc5, Ankrd13c, Anxa1, Anxa5, Aqp4, Araf, Arl2bp, Arl6ip5, Asic3, Asxl1, Atp2b1, Atp5f1a, Atp6v0b, Atp6v1f, Atp6v1h,
Banf1, Bckdhb, Bcl7c, Bdh2, Brk1, Brox, C1qc, Calb1, Capn15, Ccni, Ccr5, Cct2, Cd63, Cdkn1c, Cdo1, Cebpd, Cfap20, Chmp6, Chpt1, Ciao2a, Clcnka, Clta, Cnn3, Cope, Cp,
Cpq, Crem, Cryab, Csrp1, Cstb, Cth, Ctla2a, Ctsh, Cyp2e1, Dapk1, Ddi2, Decr1, Defb1, Depp1, Derl1, Dhdds, Dhfr, Dis3l, Dnaja2, Dnajc8, Dpys, Dstn, Dus1l, Dusp2, Emcn,
Etnk1, Faap24, Fah, Fam111a, Farsb, Fmo3, Fxyd2, Gabarap, Gclc, Gclm, Ghdc, Gk, Glb1, Glod5, Glrx3, Gpm6a, Gpx3, Grhpr, Gsta3, Gstp1, H1f0, Hadh, Hadhb, Herpud1, Hibadh,
Hif1a, Hmga2, Hmgb1, Hnrnpf, Hnrnpk, Hoga1, Hrg, Hrk, Hsd17b10, Hspa5, Hspa8, Hspe1, Ibsp, Ifrd1, Immt, Inhbe, Ipmk, Irf2bpl, Irf7, Irf9, Katnbl1, Kcna2, Kdelr1, Kiaa1191, Lage3,
Lamtor2, Ldhal1, Lgals8, LOC103690178, LOC494529, LOC685548, LOC690109, Loxl1, Lypla1, Lyplal1, Lyz2, Mccc1, Mgat3, Mgp, Mme, Mmp2, Mrpl53, Mrps23, Mrps28, Mrps5, Mrps7, Mtch2, Mtmr11, Ncbp1, Ndfip1,
Ndrg1, Ndufs2, Ndufs6, Ndufv2, Necap1, Nfe2l2, Nlgn2, Nme2, Nop10, Nprl2, Nptxr, Nr1h4, Nudt4, Nupr1, Osgin1, Pabir1, Pacc1, Papss1, Pccb, Pck1, Pdlim4, Pecr, Per1, Perp, Pex5,
Pfdn5, Picalm, Pkib, Pklr, Pld2, Pnrc1, Pnrc2, Popdc2, Ppp1cb, Ppp1r1a, Ppp1r1b, Ppp1r36, Ppp2cb, Ppp4r3a, Prdx1, Prrt1, Psenen, Psma2, Psma6, Psmb4, Psme1, Ptpa, Qki, Rab5if, Ran,
Rbis, Rbm3, Rdh16, Rfc1, Rida, Rin2, Rpl10, Rpl13a, Rpl29, Rpl32, Rpl35a, Rps10, Rps17, Rps20, Rps3a, Rps5, Rps7-ps20, Rps8, Rpsa, Rrp7a, Rwdd4, S100a4, Sae1, Sar1b, Sccpdh,
Scfd1, Scn4a, Sdcbp, Sdhd, Secisbp2l, Selenof, Selenoh, Septin4, Sik1, Skic8, Slc25a25, Slc38a2, Slc38a3, Slc39a13, Slc45a3, Slco1a1, Slco4a1, Smad5, Smndc1, Snn, Snx2, Sorbs1, Spcs3, Spp1, Spp2,
Srrm2, Stn1, Sub1, Suclg1, Sult1c2a, Tacr1, Tagln, Tceal8, Tceal9, Tgoln2, Timm8a1, Tmbim6, Tmem176a, Tmem205, Tmem223, Tmem252, Tmub1, Tnf, Tpd52l1, Trap1, Trappc6a, Tsc22d1, Tsc22d2, Tsc22d3, Tspan3,
Txn1, Txndc12, Ubl3, Ugp2, UGT1A6, Umod, Uqcrc2, Uqcrh, Urod, Usp2, Usp40, Vegfa, Vkorc1, Vmp1, Vps25, Vps29, Vps51, Xylb, Ybx1, Yipf1, Yipf5, Ywhah, Zfp354a, Zfp638, Zfp746,
Zfyve21, Zwint

Down-regulated or lower (298):
Abcb6, Abhd14b, Acaa1b, Acaa2, Acad8, Acadl, Acadm, Acox1, Acsm2, Actl6a, Acyp1, Adipor2, Agpat1, Ak3, Akr1a1, Anapc2, Ankmy2, Ankrd10, Anp32e, Anpep, Apcs, Apoe, Apoo, Arhgef12, Atp1b1,
Atp5f1c, Atp5mc2, Atp5mc3, Atp6ap2, Atp6v1c1, Bex3, Bkgd, Bri3, Bsg, C13h1orf115, C18h18orf32, Calm3, Calml4, Camk2n1, Casr, Cbx6, Ccdc12, Ccdc47, Cela1, Chd4, Ciapin1, Cideb, Cisd1, Cisd3, Cln6,
Clp1, Clpx, Cltc, Cltrn, Cmbl, Cmpk1, Cnpy3, Coa5, Cog2, Col6a3, Commd8, Comt, Coprs, Cops4, Copz1, Coq7, Cox5a, Cpsf4, Crtap, Csde1, Ctdsp1, Cul3, Cwc27, Cx3cl1, Cxxc5,
Cyb5a, Cycs, Dab2ip, Dao, Dcxr, Ddc, Ddx6, Dgkg, Dhrs1, Dhrs3, Dio1, Dnpep, Dpp7, Dram2, Eif2s1, Eif5, Enpep, Epcam, Ephx2, Eps8, Erp29, Espn, Ezr, Fads1, Fahd1,
Fahd2a, Fam98a, Fbln5, Fbp1, Fbxw11, Fbxw5, Fcgrt, Fmo1, Fn3k, Fos, Fth1, Furin, G0s2, G6pc1, Gal, Galnt11, Gatm, Ggh, Glmp, Gphra, Gsta2, Gstt3, Haao, Hand1, Hao2,
HIST1H4B, Hmgn1, Hprt1, Hsbp1, Hsd11b2, Htra1, Iah1, Igfbp3, Igfbp5, Igsf11, Ipo7, Itm2c, Jagn1, Kctd6, Khk, Kifc1, Klc4, Klf9, Pnp, Lamp1, Lamtor1, Larp4b, Ldha, LOC100125365, LOC302085,
Lrp2, Lrpap1, Lsm10, Ltbp4, Macroh2a1, Maf1, Manba, Map3k12, Marchf6, Mbd3, Me1, Mgst1, Mif, Mpp1, Mrpl15, Mrpl17, Mrps25, Msrb1, Mtarc2, Nat8f3, Ndufa3, Ndufaf8, Ndufb10, Nedd4, Nedd8,
Nit1, Nlrp6, Nrep, Nsa2, Nsmaf, Nsun2, Nudt16l1, Odc1, Pah, Palm2akap2, Pdcd6ip, Pdcd7, Pgam1, Pgap6, Phb2, Phf21a, Pkig, Plac8, Pllp, Plpp3, Pmvk, Pom121, Prdx2, Prkar2a, Prmt2ip,
Prodh2, Prpsap2, Prxl2b, Psmb3, Psmd11, Psmd4, Psme4, Psph, Ptprj, Pts, Pttg1ip, Puf60, Pyroxd2, Rab11a, Rack1, Rarres2, Rbm10, Rbm8a, Rbpms2, Retsat, Rexo2, RGD1561181, RGD1564906, RGD1565889, Rhcg,
Rmnd5a, Rnf10, Rnf5, Rnf7, Rnpep, Rpl10a, Rpl12, Rpl23, Rpl39, Rps11, Rps15, Rps6, Rraga, RT1-Da, Rybp, Samm50, Scnm1, Sdhb, Sec11a, Selenop, Sert1, Sesn1, Sf3b2, Slc17a5, Slc19a1,
Slc22a18, Slc22a2, Slc22a5, Slc25a3, Slc27a2, Slc2a5, Slc37a4, Slc3a1, Slc3a2, Slc4a4, Slc7a7, Slc7a9, Smagp, Snx3, Sod2, Sparc, Sptbn1, Stip1, Stmn1, Sumo3, Tcp1, Tff3, Tgm2, Thada, Timm17a,
Tjp1, Tmem126a, Tmem14c, Tmem218, Tmem256, Tmem50a, Tmlhe, Tns1, Tollip, Tpt1, Trappc1, Trim28, Tst, Tuba1b, Tubb4b, Uap1l1, Ubl4a, Uso1, Vdac3, Vim, Wdfy1, Zfp36l1, Zfp469
